Organism: Homo sapiens
Source: Enrichr library HDSigDB Human 2021
Set type: gene signatures collected for Huntington's disease research
Resource: https://www.hdinhd.org/

Genes (995):
AADAT AAK1 AAMDC ABCB1 ABCB4 ABI1 ACAN ACAP3 ACKR3 ACOT1 ACOT2 ACOT4 ACSL4 ACSL5 ACTR3B ACVR1C ADAM11 ADAM23 ADAMTS14 ADAMTS3 ADAMTS8 ADAMTS9 ADCY9 ADGRB2 ADGRF4
ADORA1 ADRA1D AGAP3 AGFG2 AGTPBP1 AHR AHRR AK4 AK4P3 AK5 AKAIN1 AKAP13 AKT3 ALDOA ALKAL2 ALOX15B AMER3 AMH AMIGO2 AMPH ANKRD27 ANKRD34A ANKRD46 ANO3 ANXA11
ANXA6 ANXA7 AOPEP AP2A2 APBB1 APLF AQP11 ARC ARG2 ARHGAP21 ARHGDIG ARHGEF17 ARHGEF25 ARHGEF26 ARHGEF28 ARHGEF4 ARHGEF6 ARID1B ARID3B ARK2C ARL15 ARL5B ARMCX3 ARMH4 ARPC2
ARPC4 ARPP21 ARSI ASB11 ASPH ASPHD2 ATF6 ATG101 ATP2B1 ATP2C2 ATP6V0E2 ATP6V1A ATP6V1G2 ATRNL1 AUTS2 AVPR1B B4GALNT1 BAIAP2 BBLN BCL11A BCL11B BDNF BLNK BRD9 BRDT
BRINP1 BRSK1 BSN BTBD3 BTBD9 BZW2 C4BPA CA4 CA7 CABLES2 CABP1 CACNA1A CACNA1C CACNA1H CACNA2D1 CACNA2D3 CACNB3 CACNG6 CACNG8 CADM2 CADM3 CADPS CADPS2 CALHM5 CALM2
CALM3 CAMK1D CAMK2A CAMK2B CAMK2N1 CAMK4 CAMKK1 CAMKV CAMTA2 CAP2 CAPN1 CAPZA2 CARD6 CARMIL2 CATSPERZ CBFA2T3 CBLN4 CCBE1 CCDC149 CCDC3 CCDC71L CCDC74A CCDC74B CCDC88B CCNE1
CCNF CCNG2 CCNJL CCSAP CD109 CDC25B CDC40 CDC42SE2 CDH24 CDK14 CDKL2 CDSN CELF3 CENPM CHGB CHN1 CHRD CHRFAM7A CHRM1 CHRM3 CHRNA1 CHRNA7 CHST1 CHST11 CHST8
CIDEA CLDN22 CLDN24 CLMP CLSTN2 CLVS2 CNIH2 CNKSR2 CNOT12 CNR1 CNRIP1 CNTNAP1 CNTNAP5 COL11A1 COL22A1 COL6A1 COQ8A CORO2B CPEB1 CPLX1 CPLX2 CPNE4 CPNE6 CREG2 CRHBP
CRISPLD1 CRLS1 CRMP1 CRTAC1 CRYBB3 CRYL1 CRYM CSMD1 CSRNP1 CTXN1 CWC25 CYB5R1 CYFIP2 CYP26B1 CYP7B1 CYRIA CYTH3 DAB1 DAGLA DCC DDN DGKD DGKZ DHX33 DIRAS2
DKK3 DLAT DLGAP1 DLGAP2 DLGAP3 DMTN DMXL2 DNAJB5 DNAJC6 DNM1 DOCK9 DOK4 DPF3 DPYD DR1 DRD5 DSE DTL DTNB DTNBP1 DTX4 DUSP23 DUSP3 DUSP4 DUSP5
DUSP6 DUSP7 DYNC1I1 DYNLL1 DYRK2 DYRK3 ECHDC2 EEF1A2 EEFSEC EEPD1 EFCAB5 EFR3A EFR3B EGFEM1P EHD1 EHD3 EIF1B ELAVL2 EMX1 EMX2OS ENC1 ENOX1 ENOX2 ENTPD7 EPDR1
EPHA4 EPHA5 EPHA6 EPHA7 EPHB2 EPHB3 EPHB6 EPHX4 EPN1 ERC2 ERRFI1 ERVFRD-1 ESPN EVC2 EXOC6 EXPH5 EXTL1 FAAH FAM131A FAM13C FAM174B FAM220A FAM220BP FAM78A FAT4
FBXL16 FBXL18 FBXO2 FBXO27 FBXO31 FBXO34 FBXO45 FBXW7 FGF5 FGFR1OP2 FHL2 FIBCD1 FILIP1 FKBP1B FLOT1 FLOT2 FLRT3 FMN1 FMNL1 FNDC1 FOXG1 FOXN2 FOXO6 FOXP1 FRAT1
FRAT2 FRMD7 FRRS1L FRY FRZB FXYD7 FYB2 GABBR2 GABRA2 GABRA5 GABRB3 GABRG2 GADD45B GAL3ST3 GALNS GALNT17 GALNT18 GALNT3 GAREM1 GAS7 GDAP2 GFOD1 GFRA4 GINS2 GIT1
GLRX GLS GMPR GNA14 GNG13 GOLM1 GPC1 GPD1 GPD2 GPM6A GPR12 GPR22 GPR45 GPR63 GPR68 GPRIN1 GPRIN3 GRIK4 GRIK5 GSTM1 GSTM5 GYG1 HAPLN4 HAS3 HEBP1
HIVEP2 HIVEP3 HK1 HKDC1 HOMER3 HPCA HPCAL4 HPDL HRAS HRK HS3ST4 HSPA1A HSPA1B HTATIP2 HTR3A HTR4 HTR6 ICA1 ICAM5 IFNGR2 IGFBP4 IGHM IL16 IL34 IL36G
IMMP2L INF2 INHBA INKA2 INPP5J INSM1 INSYN1 IPPK IQCJ-SCHIP1 IQGAP2 IQSEC2 IRGQ ISLR2 ISM1 ITGA11 ITGA7 ITGA8 ITGBL1 IYD JADE3 JPH1 JPH3 JPH4 JPT1 JUNB
KALRN KASH5 KBTBD8 KCNA4 KCNAB2 KCNC3 KCND2 KCNG2 KCNH3 KCNJ4 KCNK4 KCNMB2 KCNMB4 KCNQ2 KCNQ3 KCNQ4 KCNQ5 KCNS2 KCNV1 KCTD1 KCTD16 KCTD17 KCTD4 KCTD6 KHDRBS3
KIAA1671 KIFBP KIT KLC2 KLF10 KLHL2 KLHL3 KLHL34 KLHL40 KLK10 KLK8 KRT12 KRT5 KRT72 KRT73 KSR1 KY LANCL1 LANCL2 LARGE1 LEFTY1 LEFTY2 LETMD1 LGI1 LHFPL1
LHPP LHX6 LHX9 LIMD2 LIN7B LINGO1 LINGO3 LIPG LMO3 LMO4 LMO7 LPL LRFN2 LRP11 LRP12 LRP1B LRRC10B LRRC15 LRRC4 LRRC57 LRRC73 LRRC75A LRRN2 LRRN4 LSM11
LSM8 LURAP1L LUZP1 LY6E LYNX1 LYNX1-SLURP2 LZTS3 MACROD2 MADD MAFB MAP2K1 MAPK1 MAPK10 MAPK11 MAST3 MAT2B MATK MCHR1 MCTP1 MCUR1 MDGA1 ME3 MED27 MEF2A MEX3B
MFSD12 MGST3 MIAT MICAL2 MINDY3 MIR22HG MIR9-2HG MIS18A MLIP MLLT11 MMD MMP17 MNDA MPP3 MPPED2 MSRA MSRB2 MST1R MTFP1 MTMR12 MTURN MUC6 MYADM MYBPC3 MYCL
MYCLP1 MYCN MYL4 MYLIP MYLK MYLK3 MYOM2 NAB2 NABP1 NAPA NAPB NAV3 NBEA NCK2 NCKAP1 NDRG3 NEB NEBL NECTIN3 NECTIN4 NEFL NELL2 NETO1 NEURL1B NFIB
NFIX NFKBIE NFKBIZ NGF NIFK NIN NINL NKD2 NMT1 NOS1 NOS1AP NPAS1 NPDC1 NPPC NPTX1 NPTX2 NPTXR NPY NPY1R NPY2R NR2C2AP NR2F1 NR3C2 NR4A1 NR4A3
NRCAM NRG3 NRGN NRIP3 NRL NRN1 NRP1 NRSN1 NRXN1 NSF NSMF NT5DC3 NTNG2 NUAK1 NUDT17 NUMBL OCIAD2 OGFRL1 OLFM1 OLFM4 OLFML2B ONECUT2 OPCML OPRD1 ORAI2
ORAI3 OSBP2 OSR1 OSTF1 OTOS OTUD7A OTULINL OXR1 P2RY6 PALM PALM3 PAQR9 PARP1 PARP6 PCDH1 PCDH20 PCDHA10 PCDHA11 PCDHA13 PCDHA3 PCDHA4 PCDHA5 PCDHAC1 PCDHAC2 PCDHB4
PCDHB6 PCDHGB1 PCLO PCNX2 PCSK2 PDE11A PDE1A PEAK1 PFKL PGAM2 PGBD5 PGF PGM2L1 PHF20 PHF24 PHOSPHO1 PHYHIP PIK3CB PIK3CD PIK3R2 PIP4K2C PIP5K1A PIP5K1C PKD1L3 PKIB
PKM PKP2 PLB1 PLCB1 PLCH2 PLEKHG5 PLK2 PLPPR2 PLS3 PLXNA1 PLXNA4 PLXND1 POLR3G POP5 POPDC3 PORCN POU3F1 PPFIA2 PPFIA3 PPL PPM1H PPP1CC PPP1R1A PPP3CA PPP3CB
PPP3R1 PRELID3A PRICKLE2 PRKAB2 PRKAG2 PRKCA PRKCE PRKCG PRR36 PRRT2 PRRT3 PRSS35 PRX PSD PSD3 PTGS1 PTK2B PTPRE PTPRJ PVR PVT1 PXDN PXYLP1 PYGO1 PYHIN1
R3HDM4 RAB15 RAB3D RAB3IP RAB6B RABGAP1L RAD18 RAP1GAP2 RAPGEF2 RAPGEF5 RAPGEFL1 RARA RASAL1 RASGEF1A RASGRP1 RASL11A RASL11B RASL12 RAVER2 RBFOX1 RBFOX3 RBM11 RCOR2 REEP6 REM2
RGS11 RGS14 RGS4 RGS7BP RGS8 RGSL1 RIMBP2 RIMS1 RNF112 RNF182 RNF19A ROBO1 ROCK2 ROGDI RPRML RPS6KL1 RPUSD3 RRAS2 RSPO2 RSPO3 RTN2 RTN4RL1 RUNX1T1 RUNX2 RYR1
SACS SARM1 SBK1 SCGN SCHIP1 SCN1B SCN8A SCRT2 SDCBP SEC14L2 SEL1L3 SELENOW SEMA3C SEMA3E SEMA4F SEMA7A SEPTIN3 SEPTIN9 SERPINA3 SERPINB8 SERPINF2 SFRP4 SH3BGRL3 SH3BP5 SH3GL2
SH3RF1 SH3YL1 SHISA2 SHISA6 SIDT1 SIPA1L3 SIRPA SIRPB1 SIRPG SKIDA1 SKIL SLC16A10 SLC17A8 SLC24A2 SLC25A22 SLC25A26 SLC25A29 SLC26A4 SLC26A8 SLC2A6 SLC2A9 SLC36A1 SLC38A5 SLC44A5 SLC4A7
SLC60A1 SLC6A15 SLC6A7 SLC7A14 SLC7A4 SLC7A8 SLC8A2 SLC9A3 SLC9A6 SLCO2A1 SLCO5A1 SLIT3 SLITRK3 SLITRK5 SMIM13 SMPD3 SMS SMTNL2 SNAP25 SNAP91 SNCA SNN SNPH SOCS2 SORL1
SORT1 SPAG6 SPATA2L SPATS2 SPEG SPHKAP SPN SPOCK1 SPRED2 SPRN SPRY2 SPTB SPTBN2 SRC SRL SRRM4 SSTR3 SSX2IP ST18 ST3GAL2 ST3GAL5 ST6GALNAC5 STARD5 STAU2 STIM2
STRN4 STUM STX1A STXBP5 STXBP5L SULT2B1 SULT4A1 SUSD1 SUSD6 SV2B SYCE2 SYN1 SYN2 SYNDIG1 SYNJ1 SYNPO SYNPR SYT1 SYT13 SYT3 TAF4B TAFA1 TAFA2 TAMALIN TANC1
TBATA TBC1D8B TBR1 TCF4 TDRD5 TECPR1 TESC TEX11 TGFB2 THEM6 THRA THSD4 THSD7B TIAM2 TIGAR TIPE1 TIPE3 TLCD3B TLE1 TMC3 TMEM114 TMEM121B TMEM144 TMEM151B TMEM160
TMEM178A TMEM198 TMEM42 TMEM59L TMEM74 TNFAIP3 TNIP2 TOMM34 TOR1A TPST2 TREX1 TRHDE TRIM2 TRIM71 TRNP1 TRPM4 TRPS1 TSPAN13 TSPAN17 TSPAN18 TSPAN5 TTC9B TTL TTLL11 TUBA4A
TUBA8 TUBB2A TUBB2B TWIST2 UBASH3B UBE2E2 UBE2G2 UBTD2 UNC13B UNC5A UNC5C USP12 UST UTP4 VPS37B VSTM5 VXN WASF1 WDR59 WIPF3 WNT7B WRAP73 WSB2 YPEL1 YWHAH
ZAP70 ZBTB18 ZBTB20 ZBTB8B ZDHHC23 ZEB2 ZFAND2B ZFPM1 ZFPM2 ZFYVE28 ZMAT2 ZNF189 ZNF277 ZNF365 ZNF385B ZNF436 ZNF697 ZNF804A ZNF821 ZNF831

Gene list: Down-regulated Genes In Hippocampus Of Foxp1 KO Vs WT Mice GSE62718
Study: GSE62718
